CPC014 A549 24H-bl-010-10.0
Homo sapiens, Enrichr library LINCS L1000 Chem Pert

Set type: genes differentially expressed after treatment with a drug or compound
Resource: https://clue.io/

Up-regulated or higher (52):
TIPARP, ARID5B, UBE3C, DUSP26, INF2, CEP85, ZKSCAN5, KLHL23, CLDN15, NIPSNAP1, DPYSL4, CCDC144A, FRZB, ZNF451, CYP1A2, KDM3A, ASPH, ARIH1, ZNF813, SLC5A6, FAM53B, CYP51A1, JUN, ZWINT, NRIP2,
UBR7, MOCS2, IVD, MRPS2, ADAMTS8, USP14, AP3D1, IFT81, IL16, ASAP2, NPHP4, CEP164, ING1, CPN2, LRPAP1, DPT, PLS1, NRIP3, KIAA0894, IDH3B, HNRNPA3, JMJD7, PPP1R17, CASP6, ARHGDIA,
TRIM13, CLCN7

Down-regulated or lower (62):
AAK1, ABCA5, ABCA6, ABHD6, ADGRB3, AFF1, AGL, AKR7A3, AKT1, ALDH3A1, ALX3, APMAP, AQP1, ASS1, ATP2B2, ATP5F1D, B4GALT1, BET1, BHLHE40, BICD2, C6orf62, CARMIL1, CDC14B, CDKN1C, CDKN2D,
CLCN7, CLCNKB, COX7A2, DDX27, DNTTIP2, EIF4B, EPHA3, ERC2-IT1, FAM215A, FGA, GATA3, H2AC11, HDC, IKBKE, LDLRAP1, MFNG, MYDGF, NPC1, PLXNA1, PPID, PROS1, PSMB10, RAB11FIP2, SH3BP5, SOX11,
STX1A, XBP1, ZNF783, ZNF79, ZNHIT1, ZNHIT2, ZNHIT3, ZNHIT6, ZRSR2, ZSCAN12, ZYX, ZZEF1
